Gene set: SRMS
Species: Homo sapiens
Database: Harmonizome dataset LINCS L1000 CMAP CRISPR Knockout Consensus Signatures
Description: src-related kinase lacking C-terminal regulatory tyrosine and N-terminal myristylation sites.  (NCBI Entrez Gene Database, 6725)
Link: https://ncbi.nlm.nih.gov/gene/6725
Set type: gene perturbation
Association: gene-gene associations by differential expression of gene A following perturbation of gene B
Measurement: gene expression by L1000 assay

Increased expression (248):
DKK1, HSPA1A, KRT14, S100A10, IGFBP5, FXYD5, OXA1L, SIRT3, THBS2, AKAP12, TM4SF1, KRT19, MTUS1, SERPINB2, EMP1, CLTB, MAOB, CAMK2N1, COL9A3, DHRS7, GPRC5A, MGP, KRT15, INHBA, ASS1,
IGFBP6, ACTA2, ISG20, H1-0, ID3, CLDN7, MAL, KLF6, ALDH1A3, SGCE, MT1G, HMGCS1, SAT1, HSPB1, HSPA6, MAGEA3, ADM, HMGA1, RNF128, MT2A, TRIB3, CIAO3, MBD2, EZR, FN1,
PTPRK, IKBKE, ATF3, MT1X, H2AC25, PRPH, ETHE1, CHI3L2, IGSF3, PCOLCE, MYO1B, GABRP, PPFIBP2, TSPAN7, TNFRSF21, DDR2, SMAGP, BAMBI, NEAT1, SMURF2, SOX9, NT5E, KRT5, VNN1, HSPH1,
MT1H, LETMD1, CD55, DSP, TCTA, RGS4, MT1HL1, ECM1, PGGHG, CDKN1A, INHBB, MX1, TRIM29, S100A14, POSTN, RSL1D1, KCNJ16, IFI44, EFNA1, CXCL8, PKIA, CX3CL1, TEX10, EGR1, CRABP2,
VDAC1, CHPT1, PSMB8, ABHD3, SLC18A1, GCNT3, CCN2, CRYBG1, EIF5A, SYT17, LGALS3BP, VSNL1, TFPI2, PROM1, SAMD9, FXR1, HDGFL3, CD200, JPT1, COG7, TMEM135, TMEM243, PHOX2B, TNIP1, GLUL,
CA12, BAG3, NEFM, KLF7, STC1, DMTF1, BGN, CP, VDAC2, SLC67A1, SH3TC1, MALL, CSRP2, SPR, ERAP2, ITGA5, KRT6B, JAM3, MMD, ANXA2P2, IPO7, KLK10, SLC6A14, RCBTB2, HIRA,
IL2RG, COL6A1, CREB3L2, ERCC5, HACD3, TOX, IFITM2, SPATS2L, SERPINA5, LCMT1, HLA-B, SORBS3, SP100, HSPA8, SLC1A1, HIGD2A, FGFBP1, RGS10, IGBP1, SCPEP1, FXYD2, PRSS3, PLK3, UFM1, NDRG1,
ZBED2, H2BC5, EIF3H, BMP2, FST, POU2AF1, AKR1B10, DUSP6, LOXL2, RELB, ARHGEF40, AEBP1, LAMC2, TCF7, SWAP70, HMOX1, F2RL1, VTCN1, DGKA, SERPINB1, BTF3P11, RPS4Y1, MEN1, CCDC28A, SRPX,
UBE2L6, CLEC2B, SOX10, CLINT1, MMP7, UQCRC2, DNTT, ATOX1, SQSTM1, KLHL24, MXRA7, BLNK, MST1, TNFAIP3, MAB21L2, CTNNAL1, MZB1, P2RX5, MST1R, DAXX, JUNB, MT1E, FOXD1, GNAS, C3,
MT1F, TMSB15A, SERPINB5, MVP, SLC39A14, TESC, CDR2, IFI16, SAP30BP, TSPAN1, OAS1, ETFB, SNHG32, RFC5, DENND1B, PMEPA1, FOSL1, ZMIZ1, GRB7, PLPPR4, DDIT3, CYB5R2, BMERB1

Decreased expression (250):
TXNDC9, ESR1, LRIG1, COL4A5, PPM1H, LGR5, PBX1, CLGN, SCGB2A1, MAP7, TFF3, SUB1, PRDX2, ENPP4, WT1, SCGB1D2, BCHE, CLC, NEFH, LAPTM4B, IMPA2, CDC20, ZBTB18, CPA3, HOXB6,
ARG1, TOX3, SELENOP, OLFM4, MICAL2, MBL2, MS4A3, RNASE1, FGFR3, RERE, SLC30A1, COPS7A, GRIA2, GYG1, MANSC1, CXCL14, DES, PLN, GPM6B, ACE2, SLC25A13, NOTCH2NLA, NLGN4X, PPP3CB, REEP1,
TNS3, SEMA4C, TDO2, PRUNE2, NXN, GALNT7, IDO1, E2F2, RNASE2, ICMT, NTS, FZD5, NVL, EPHX1, PDZK1, CADPS2, DACH1, DEFA4, PRKDC, MT1M, DEGS1, COL21A1, PDLIM3, DSC1, TMEM14B,
GPM6A, HMGN5, RPS6KA5, HOXB2, GCA, DKFZP586I1420, TBC1D9, CEACAM8, MYBPC2, MAP3K5, FOXA1, GZMA, AGR2, PPFIA4, GPC4, SLC7A8, FRY, DLGAP5, KRAS, AMMECR1, PTPRD, MPPED2, MNDA, HSD11B1, GAS1,
NBPF10, NKG7, MFHAS1, FBXO9, EPHA4, SUCO, APMAP, ABCC4, CELSR1, SLC39A8, CHRDL1, PDZRN3, PIP4K2A, AKAP7, MAP3K8, MTCL1, S100A12, HDAC4, ACSM3, ZIC1, CCND2, PAK1, SETBP1, DNAJA3, SUV39H1,
AHSP, CST7, NKX2-2, GFRA1, EIF4G3, PTGIS, FCER1A, COXFA4, ADO, SOX17, ARMC8, SLC15A2, HAT1, STUB1, COQ2, MYLIP, HBD, PAK1IP1, SERPINI1, EMX2, HOXB5, ID4, XK, THAP12, PPA2,
MYCL, ITGA4, TGFBR3, UCP2, PIP5K1B, MACF1, PLAAT1, NSG1, SLCO1B3, STON1, GCLC, GSAP, KAT2B, ECHDC2, TRIP13, IL33, NACC2, PSPH, FABP4, TRIO, SORBS1, HOXA5, CYP39A1, ARL4A, CSF2RB,
CPVL, CRISP3, PTPRZ1, HPGD, PIR, PCSK1, KLHL23, PRG2, SLC44A4, ASCL1, REG3A, CST3, SLC39A6, CUX2, REV1, ERLIN2, PRKCB, CNNM3, PLEKHF2, RESF1, RAP2A, TRAF5, GYPA, MECOM, PRKAG2,
AKR1B1, IL20RA, ATP2B4, OIP5, SLC22A3, FIS1, LCE2B, THBS1, CYBB, SLC27A2, LTBP1, KCNE4, KCND3, RET, GUCY1B1, KRCC1, ZBTB35, BTBD3, VANGL1, SLC35E2B, CACNA2D2, ADAMTSL3, VOPP1, CNR1, RAB20,
MAD2L1, TYRP1, ACSL1, ATP2C2, SLC19A2, KCNK3, BTG2, LUM, NAA15, KANK2, TSEN2, ALG6, GLRB, CDC7, BANK1, SLC24A3, NNMT, CHD7, USP7, CDKN1B, HNRNPA3, SOSTDC1, ANKS1A, SLC25A11, CLU
